Gene list: CPC001 VCAP 24H-sb 205384-10.0
Species: Homo sapiens
Database: Enrichr library LINCS L1000 Chem Pert
Set type: genes differentially expressed after treatment with a drug or compound
Resource: https://clue.io/

Up-regulated or higher (13):
- ADGRB3 (adhesion G protein-coupled receptor B3)
- ADH5 (alcohol dehydrogenase 5 (class III), chi polypeptide)
- ARRB2 (arrestin beta 2)
- BAIAP3 (BAI1 associated protein 3)
- BLK (BLK proto-oncogene, Src family tyrosine kinase)
- CD55 (CD55 molecule (Cromer blood group))
- CEP104 (centrosomal protein 104)
- DNAJC4 (DnaJ heat shock protein family (Hsp40) member C4)
- DSG2 (desmoglein 2)
- EIF5A (eukaryotic translation initiation factor 5A)
- GNAT1 (G protein subunit alpha transducin 1)
- PVR (PVR cell adhesion molecule)
- XBP1 (X-box binding protein 1)

Down-regulated or lower (4):
- NRP1 (neuropilin 1)
- AKR1A1 (aldo-keto reductase family 1 member A1)
- CDX1 (caudal type homeobox 1)
- TLE6 (TLE family member 6, subcortical maternal complex member)
